Organism: Homo sapiens
Source: Enrichr library RNA-Seq Disease Gene and Drug Signatures from GEO
Set type: genes differentially expressed between conditions of a GEO RNA-seq study
Resource: http://www.ncbi.nlm.nih.gov/geo/

Up-regulated or higher (496):
ACTB ACTG1 ACTN4 ACTR2 ACTR3 ADAR ADD1 ADI1 AHCY AKAP13 AKIRIN1 ANXA2 ANXA5 ANXA6 AP2M1 AP3D1 APH1A APLP2 ARF3 ARFGEF2 ARHGAP45 ARHGDIA ARL6IP1 ARL6IP5 ARPC1B
ARPC5 ASAH1 ATP11B ATP2C1 ATP5F1A ATP5F1B ATP5F1E ATP6V0C ATP6V0D1 ATP6V1A B2M BAG6 BCAP31 BRD2 BSG BTBD1 BTF3 BZW1 C6orf62 CABLES1 CALM1 CALM2 CALM3 CAP1 CAPRIN1
CAPZA2 CBX3 CBX5 CCNDBP1 CCT7 CD164 CD28 CD74 CDC42 CDK9 CERS2 CFL1 CGGBP1 CHD4 CHTF8 CHTOP CIRBP CLSTN1 CLTC CLU CMTM6 CNN2 CNOT1 COPA COPB1
CORO1C COX4I1 COX5A COX6A1 COX7A2L COX7C CPNE3 CREG1 CS CSDE1 CTDSP2 CTSB CTSD DAZAP2 DCAF8 DCXR DDB1 DDOST DDX17 DDX3X DDX5 DEK DIAPH1 DLD DMXL2
DNAJB1 DNM2 DNMT1 DYNC1H1 DYNLL2 EEF1B2 EEF1D EEF1G EEF2 EID1 EIF2AK1 EIF3A EIF3E EIF3F EIF3G EIF3H EIF3L EIF4A2 EIF4B EIF4EBP2 EIF4G2 EIF4H ENSA EPB41 ESYT1
EWSR1 FAM168B FBXW2 FLNA FLNB FLOT2 FNBP1 FOCAD FTH1 FTL FUS FXR1 FYTTD1 G3BP1 GANAB GAPDH GDI1 GDI2 GNA13 GNAI2 GNB1 GNPDA1 GNS GOLM2 GPX4
GRINA GRN GUSB H1-10 H1-2 H2AC6 H2AZ2 H3-3A H3-3B HADHA HDLBP HEXA HIPK3 HLA-A HLA-B HLA-C HMGB1 HMGN1 HMGN2 HNRNPA1 HNRNPA2B1 HNRNPA3 HNRNPC HNRNPH1 HNRNPK
HNRNPL HNRNPM HNRNPU HP1BP3 HSP90AA1 HSP90AB1 HUWE1 ID3 IGF2R IGHE ILF3 IPO7 IQGAP1 IST1 JAK1 KHDRBS1 KPNA2 LAMP1 LCP1 LDHB LGALS1 LITAF LRBA LTAP1 MADD
MAGEA4 MAN2B1 MAP1LC3B MAP2K2 MAP4 MAPK1 MAPRE1 MARCKS MATR3 MCL1 MKNK2 MKRN1 MORF4L1 MPZL1 MRFAP1 MSN MT-ATP6 MT-CO1 MT-CO2 MT-CO3 MT-CYB MT-ND1 MT-ND4 MT-ND4L MT-ND5
MT-ND6 MTPN MTRNR2L12 MTRNR2L8 MYH9 MYL12B MYL6 NACA NAMPT NAP1L1 NCOA3 NCOA4 NDFIP1 NDRG1 NEU1 NFKB2 NME2 NONO NOP53 NOTCH2 NPC2 NPEPPS NPM1 NRAS NRBP1
NUCKS1 NUCLEOLIN OAT OAZ1 OAZ2 OGA OGDH OS9 P4HB PABPC1 PAIP2 PCBP1 PCBP2 PCYOX1 PDCD4 PDCD6IP PEG10 PFN1 PGD PI4KA PKM PLD3 PLEKHO2 PNRC2 POLR2E
PPIA PPP1CB PPP1CC PPP2CA PRDX1 PRDX3 PRDX6 PRKACA PRKAR1A PRKD3 PRRC2A PRRC2B PSAP PSMA4 PSMD2 PTBP3 PTEN PTGES3 PTMA PTP4A2 PTPA PTPN11 PUM2 PXDN QARS
RAB10 RAB5B RAB7A RACK1 RAD21 RAVER1 RBM38 RCN2 REEP5 RETREG2 RHOA RHOC RPL10 RPL10A RPL11 RPL12 RPL13 RPL13A RPL14 RPL15 RPL17 RPL18 RPL18A RPL19 RPL22
RPL23 RPL23A RPL23AP42 RPL24 RPL26 RPL27 RPL27A RPL28 RPL29 RPL3 RPL30 RPL31 RPL32 RPL34 RPL35 RPL35A RPL36 RPL36A RPL37 RPL37A RPL38 RPL39 RPL4 RPL41 RPL5
RPL6 RPL7 RPL7A RPL8 RPL9 RPLP0 RPLP1 RPLP2 RPN2 RPS10 RPS11 RPS12 RPS13 RPS14 RPS15 RPS15A RPS16 RPS17 RPS18 RPS19 RPS2 RPS20 RPS21 RPS23 RPS24
RPS25 RPS27 RPS27A RPS28 RPS28P7 RPS29 RPS3 RPS3A RPS4X RPS4Y1 RPS5 RPS6 RPS7 RPS8 RPS9 RPSA RTF1 RTN3 RTN4 SAE1 SARAF SCAMP2 SCRN1 SDHC SELENOT
SELPLG SERF2 SERINC1 SERINC3 SET SF3A1 SF3B1 SFPQ SGTA SKP1 SLC25A3 SLC25A39 SLC25A5 SLC38A2 SLC44A1 SMARCA4 SMARCA5 SMARCD1 SNAP23 SNRNP200 SNX1 SNX17 SOAT1 SOD1 SON
SORT1 SPAG9 SPTAN1 SQSTM1 SRP14 SRRM2 ST13 STARD7 STIP1 STK10 STMN1 STRBP SUPT6H SYT11 TAF15 TAX1BP1 TERF2IP TFRC TIMP2 TLN1 TMBIM6 TMSB10 TMSB4X TNIP1 TOB1
TOMM20 TOP2A TOP2B TPM3 TPR TPT1 TRIM28 TRIP12 TRPM7 TSPAN3 TSPY1 TSPY4 TSPY8 TUBA1A TUBB4B TUFM TXNIP TYK2 UBA1 UBA52 UBAP2L UBB UBC UBE2A UBE2D3
UBE2Z UBR4 UCHL1 UNC45A USP9X VAMP7 VAT1 VCP VDAC1 VIM VPS41 WBP2 WDR1 WNK1 XPO1 XRCC6 YBX1 YWHAB YWHAE YWHAQ YWHAZ

Down-regulated or lower (498):
ABCE1 ABHD14A AC004381 AC010970 ADPGK AEN AHNAK AIM2 ALDH1L2 ALDOA ALG3 ALG8 ALYREF AMACR ANAPC1 ANP32B ANP32E APOBEC3B AQP3 ARHGAP31 ARHGAP9 ARID3A ARPC5L ASS1 ATAD2
ATE1 ATF4 ATL3 ATP13A1 ATP13A3 ATP2A2 ATP5IF1 AUP1 B4GALNT1 B4GALT3 BCL2L1 BLM BLOC1S5-TXNDC5 BMP6 BRIX1 BSCL2 BST2 BTN3A2 BUD23 BZW2 CAD CADM1 CALR CALU CANX
CAV1 CCDC34 CCDC86 CCL3 CCL3L1 CCL3L3 CCL4 CCND1 CCND2 CCNE2 CCR2 CCT5 CD180 CD320 CD48 CD79B CDC25A CDC45 CDC6 CDCA5 CDT1 CDV3 CERKL CHAC1 CHAF1A
CHID1 CHML CIP2A CLN6 CLPP CLPTM1L CMSS1 CNOT6L CNPY2 COA7 CORO1A CPEB4 CPNE5 CPVL CREB3L2 CSRP1 CTAG1A CTAG1B CTSH CYTIP DCC DCTPP1 DDIAS DDX21 DDX39A
DDX56 DERL1 DERL3 DHCR24 DHFR DHX37 DKC1 DNAJB11 DNAJB9 DNAJC10 DOK3 DPH2 DSCC1 DTL DUSP22 DUT E2F1 E2F2 E2F8 EBNA1BP2 ECE2 EDEM1 EDNRB EHBP1L1 EIF2AK3
EIF2S3 EIF4EBP1 EIF5 ELL2 ERGIC1 ERICH3 ESPL1 EXO1 EXOSC5 FAM167A FAM174C FANCD2 FANCI FARSA FARSB FASN FEN1 FIGNL1 FKBP11 FMR1NB FNDC3B FOXM1 FRMD6 GALM GARS1
GAS2 GGH GINS1 GINS2 GLCCI1 GLDC GNG7 GNL3 GPATCH4 GPR160 GRIP1 GRWD1 GTF3A GYPC HAUS2 HAX1 HBD HDGF HEATR1 HEG1 HERPUD1 HIPK2 HLA-DMA HLA-DPA1 HLA-DQA1
HLA-DRA HM13 HMGA1 HOMER3 HSP90B1 HSPA13 HSPA5 HSPD1 HYOU1 IARS1 IFI30 IFNAR2 IFRD2 IGHA2 IGKC IGKJ1 IGKV3-20 IGKV3OR2-268 IGLC1 IGLC3 IGLJ1 IGLL5 IGLV2-8 IL2RG IL4I1
IL6R IL6ST INHBE INSR IRAK1 IRF4 ISG20L2 ISOC2 ITGA4 ITGA8 ITM2C JCHAIN JMJD8 JSRP1 KANK1 KCNA2 KCNA3 KCNK1 KCNN3 KDELR1 KIF21B KNTC1 LAPTM4B LARS1 LAX1
LDHA LMAN1 LMAN2 LOC102724560 LONP1 LPXN LRP8 LRRC14B LRRC59 LRRK1 LSM3 LTBP1 LYAR MAFG MAN1A1 MAN2A1 MANF MARS1 MBD2 MBNL3 MCM10 MCM2 MCM3 MCM4 MCM5
MCM6 MCM7 MCM8 MEF2B MEF2D MGAT3 MICB MINDY3 MLEC MRPL1 MRPL12 MRPL3 MRPS2 MRTO4 MSH2 MTDH MTHFD1L MTHFD2 MTO1 MTRR MYADM MYBL2 MYCL MYDGF MYO19
MZB1 NAA50 NARS1 NDC1 NDNF NEMP1 NET1 NFE2L1 NHERF1 NHP2 NLRP11 NLRP7 NME1 NME1-NME2 NOLC1 NOP16 NUP205 NUP210 NUP93 NXPE3 OAS1 OAS3 ONECUT2 ORC1 ORC6
OTUD1 OTUD5 PA2G4 PABPC4 PAICS PALM2AKAP2 PARM1 PCNA PCOLCE2 PDCD5 PDIA4 PDIA6 PDK1 PECAM1 PHB1 PHGDH PIGK PIM1 PIM2 PITPNC1 PKMYT1 PLAAT2 PLXNA4 PMM2 POLA2
POLD2 POLE3 POLQ POLR3D POU2AF1 POU2F2 PPIB PPP1R14B PRDM1 PRDM5 PRDX4 PRDX5 PRELID1 PRKD2 PRKDC PRMT1 PROK2 PRPF4 PSAT1 PSMB2 PSMB7 PSMC3 PSMC3IP PSME2 PTP4A3
PTPRC PYCR1 PYCR2 QPCT RAB27A RAB30 RAB36 RABEPK RAD23A RAD51 RAD51C RANBP1 RASGRP3 RBM3 RCC2 RFC4 RGPD1 RHOU RNASEH2A RND3 ROM1 RPA2 RPN1 RRM1 RRP12
S1PR2 SAMD9L SCARB2 SCPEP1 SDC1 SDF2L1 SEC11C SEC14L1 SEC24A SEC61A1 SEL1L SELENOI SERP1 SFMBT2 SH2B2 SH3KBP1 SHC1 SHCBP1 SHMT2 SLAMF6 SLAMF7 SLC1A4 SLC1A5 SLC25A19 SLC35B1
SLC35B4 SLC39A8 SLC3A2 SLC6A9 SLC7A1 SLC7A5 SLCO4A1 SLCO5A1 SMC2 SMIM11B SMIM18 SMN1 SOCS3 SPCS1 SPCS2 SPCS3 SRGN SRM SRPRA SRPRB SSR2 SSR3 SSRP1 ST6GAL1 ST6GAL2
STAT1 STC2 STK4 STOML2 STT3A SYNCRIP SYVN1 TAF4B TAGAP TEC TENT5C TIMM10 TIMM44 TK1 TMED10 TMED3 TMEM109 TMEM147 TMEM184B TMEM209 TMEM258 TMEM97 TMPO TMPRSS3 TNFRSF17
TNS3 TOMM40 TOMM5 TOPBP1 TOR3A TRAM2 TRBC1 TRIB1 TRIP13 TSPAN7 TSPY10 TUBA1B TUBA3C TUBA4A TUBB TUBG1 TUT4 TXNDC11 TXNDC5 TYMS UAP1 UBE2J1 UBE2M UBQLN1 UCHL5
UGGT1 UHRF1 UMPS UNG USP1 UTP20 VARS1 VAV1 VPS37B WARS1 WDR43 WDR46 WDR74 WDR76 XBP1 XPOT XRN1 XYLT1 YARS1 YIF1A ZBTB38 ZNF275 ZNF367

Gene list: NMP U266 24hr-10nM GSE56623
Study: GSE56623
